Organism: Homo sapiens
Source: Enrichr library LINCS L1000 Chem Pert
Set type: genes differentially expressed after treatment with a drug or compound
Resource: https://clue.io/

Up-regulated or higher (82):
- ABI2 (abl interactor 2)
- ACD (ACD shelterin complex subunit and telomerase recruitment factor)
- ADCY9 (adenylate cyclase 9)
- AKAP9 (A-kinase anchoring protein 9)
- ARHGEF3 (Rho guanine nucleotide exchange factor 3)
- ASRGL1 (asparaginase and isoaspartyl peptidase 1)
- BTF3P11 (basic transcription factor 3 pseudogene 11)
- C2CD5 (C2 calcium dependent domain containing 5)
- C5 (complement C5)
- CBFA2T2 (CBFA2/RUNX1 partner transcriptional co-repressor 2)
- CBLL1 (Cbl proto-oncogene like 1)
- CCL25 (C-C motif chemokine ligand 25)
- CDH3 (cadherin 3)
- CEP76 (centrosomal protein 76)
- CPD (carboxypeptidase D)
- CYP2W1 (cytochrome P450 family 2 subfamily W member 1)
- DECR2 (2,4-dienoyl-CoA reductase 2)
- DLGAP4 (DLG associated protein 4)
- DNMT1 (DNA methyltransferase 1)
- DPF2 (double PHD fingers 2)
- DSG2 (desmoglein 2)
- DYNC1LI2 (dynein cytoplasmic 1 light intermediate chain 2)
- ETS1 (ETS proto-oncogene 1, transcription factor)
- FBXO9 (F-box protein 9)
- FRMPD1 (FERM and PDZ domain containing 1)
- GAPDH (glyceraldehyde-3-phosphate dehydrogenase)
- GCLC (glutamate-cysteine ligase catalytic subunit)
- GJB3 (gap junction protein beta 3)
- HUS1 (HUS1 checkpoint clamp component)
- IFT122 (intraflagellar transport 122)
- IGF1R (insulin like growth factor 1 receptor)
- IGHM (immunoglobulin heavy constant mu)
- INTS9 (integrator complex subunit 9)
- ITGA4 (integrin subunit alpha 4)
- JAG2 (jagged canonical Notch ligand 2)
- JUN (Jun proto-oncogene, AP-1 transcription factor subunit)
- KCNK5 (potassium two pore domain channel subfamily K member 5)
- KIAA0509
- LDAH (lipid droplet associated hydrolase)
- LSM14A (LSM14A mRNA processing body assembly factor)
- MAP2K2 (mitogen-activated protein kinase kinase 2)
- MAP7D1 (MAP7 domain containing 1)
- MARS1 (methionyl-tRNA synthetase 1)
- MEIS3P1 (Meis homeobox 3 pseudogene 1)
- MLEC (malectin)
- MOG (myelin oligodendrocyte glycoprotein)
- MT1G (metallothionein 1G)
- MTMR7 (myotubularin related protein 7)
- NAXD (NAD(P)HX dehydratase)
- NBR1 (NBR1 autophagy cargo receptor)
- NCK1 (NCK adaptor protein 1)
- NCR3 (natural cytotoxicity triggering receptor 3)
- NOTCH1 (notch receptor 1)
- NPRL3 (NPR3 like, GATOR1 complex subunit)
- NRIP3 (nuclear receptor interacting protein 3)
- P2RY13 (purinergic receptor P2Y13)
- PAX4 (paired box 4)
- PBX1 (PBX homeobox 1)
- PGAM1 (phosphoglycerate mutase 1)
- PKLR (pyruvate kinase L/R)
- PLCE1 (phospholipase C epsilon 1)
- PMEPA1 (prostate transmembrane protein, androgen induced 1)
- PRNP (prion protein (Kanno blood group))
- RABEPK (Rab9 effector protein with kelch motifs)
- RELB (RELB proto-oncogene, NF-kB subunit)
- RFPL2 (ret finger protein like 2)
- RFX1 (regulatory factor X1)
- RPA2 (replication protein A2)
- RPAIN (RPA interacting protein)
- RPS6KB1 (ribosomal protein S6 kinase B1)
- SIKE1 (suppressor of IKBKE 1)
- SLC22A1 (solute carrier family 22 member 1)
- SLC29A1 (solute carrier family 29 member 1 (Augustine blood group))
- SLC3A2 (solute carrier family 3 member 2)
- SQLE (squalene epoxidase)
- SRC (SRC proto-oncogene, non-receptor tyrosine kinase)
- SSTR3 (somatostatin receptor 3)
- SYNRG (synergin gamma)
- TAPBPL (TAP binding protein like)
- TCP11L1 (t-complex 11 like 1)
- TJAP1 (tight junction associated protein 1)
- TRIM13 (tripartite motif containing 13)

Down-regulated or lower (37):
ACTL8 ACYP2 ADCY2 ADGRB3 ADM AHNAK ALPL APBB2 AQP1 ATF4 ATP13A3 ATXN7L1 BBX BCL7A BCR CACNB1 CD1A CDC42BPA CENPM CHD3 CLDN7 CLIP1 CNPPD1 CTDP1 DLGAP1
DSP ELK4 HCG4 HEATR1 HLA-DMA LINC00574 MELK MYDGF NCK2 NTRK2 SGCB SOX4

Set: CPC006 HCC15 6H-cay10594-20.0
